Organism: Homo sapiens
Source: Harmonizome dataset LINCS L1000 CMAP Signatures of Differentially Expressed Genes for Small Molecules
Set type: small molecule perturbation
Association: gene-small molecule associations by differential expression of gene following small molecule perturbation
Measurement: gene expression by L1000 assay

Increased expression (84):
- 1060P11.3
- ADM (adrenomedullin)
- ASNS (asparagine synthetase (glutamine-hydrolyzing))
- ATF3 (activating transcription factor 3)
- ATF4 (activating transcription factor 4)
- BHLHE41 (basic helix-loop-helix family member e41)
- CA2 (carbonic anhydrase 2)
- CALB1 (calbindin 1)
- CAPN2 (calpain 2)
- CAST (calpastatin)
- CCNG2 (cyclin G2)
- CD9 (CD9 molecule)
- CDKN1B (cyclin dependent kinase inhibitor 1B)
- CHAC1 (ChaC glutathione specific gamma-glutamylcyclotransferase 1)
- CHI3L1 (chitinase 3 like 1)
- CLC (Charcot-Leyden crystal galectin)
- CLEC11A (C-type lectin domain containing 11A)
- COL15A1 (collagen type XV alpha 1 chain)
- COX7A1 (cytochrome c oxidase subunit 7A1)
- CST6 (cystatin E/M)
- DDIT3 (DNA damage inducible transcript 3)
- DDIT4 (DNA damage inducible transcript 4)
- DEPP1 (DEPP autophagy regulator 1)
- EGR1 (early growth response 1)
- EMP1 (epithelial membrane protein 1)
- GAS1 (growth arrest specific 1)
- GDF15 (growth differentiation factor 15)
- GPM6B (glycoprotein M6B)
- GRB7 (growth factor receptor bound protein 7)
- H1-0 (H1.0 linker histone)
- H1-2 (H1.2 linker histone, cluster member)
- HEPH (hephaestin)
- HERPUD1 (homocysteine inducible ER protein with ubiquitin like domain 1)
- HES1 (hes family bHLH transcription factor 1)
- HMOX1 (heme oxygenase 1)
- HSPA2 (heat shock protein family A (Hsp70) member 2)
- IER3 (immediate early response 3)
- IER5 (immediate early response 5)
- IGL (immunoglobulin lambda locus)
- ISYNA1 (inositol-3-phosphate synthase 1)
- JUN (Jun proto-oncogene, AP-1 transcription factor subunit)
- JUNB (JunB proto-oncogene, AP-1 transcription factor subunit)
- KDM3A (lysine demethylase 3A)
- KLF6 (KLF transcription factor 6)
- KLK10 (kallikrein related peptidase 10)
- KLK8 (kallikrein related peptidase 8)
- KRT23 (keratin 23)
- LTBP1 (latent transforming growth factor beta binding protein 1)
- MAFF (MAF bZIP transcription factor F)
- MAN1A1 (mannosidase alpha class 1A member 1)
- MGLL (monoglyceride lipase)
- MT1G (metallothionein 1G)
- MXI1 (MAX interactor 1, dimerization protein)
- MYC (MYC proto-oncogene, bHLH transcription factor)
- MYO6 (myosin VI)
- NFIL3 (nuclear factor, interleukin 3 regulated)
- PELI1 (pellino E3 ubiquitin protein ligase 1)
- PKP2 (plakophilin 2)
- PLAAT3 (phospholipase A and acyltransferase 3)
- POSTN (periostin)
- PPP2R5E (protein phosphatase 2 regulatory subunit B'epsilon)
- RGCC (regulator of cell cycle)
- RHOB (ras homolog family member B)
- RND3 (Rho family GTPase 3)
- S100P (S100 calcium binding protein P)
- SCGB1D2 (secretoglobin family 1D member 2)
- SCRG1 (stimulator of chondrogenesis 1)
- SLC12A2 (solute carrier family 12 member 2)
- SLC2A3 (solute carrier family 2 member 3)
- SLC38A2 (solute carrier family 38 member 2)
- SLCO4A1 (solute carrier organic anion transporter family member 4A1)
- SOX9 (SRY-box transcription factor 9)
- SPON2 (spondin 2)
- SULF1 (sulfatase 1)
- SYNE2 (spectrin repeat containing nuclear envelope protein 2)
- TMEM45A (transmembrane protein 45A)
- TMT1A (thiol methyltransferase 1A)
- TRIB1 (tribbles pseudokinase 1)
- TRIM2 (tripartite motif containing 2)
- TSC22D3 (TSC22 domain family member 3)
- YBX3 (Y-box binding protein 3)
- ZFP36L2 (ZFP36 like 2 zinc finger CCCH-type)
- ZNF451 (zinc finger protein 451)
- ZNF91 (zinc finger protein 91)

Decreased expression (34):
ADCY7 ATF5 AXL BASP1 C6orf62 CD24 CDC25A FASTKD5 GNAS GPR183 GPX3 GRWD1 HSPA1A ID1 KCTD12 LONP2 MARCKS NOP16 PAFAH1B1 PDZK1 PIK3CD PLAC8 PON3 RPS11 RRS1
RXYLT1 SACS SLC75A1 SLPI SMC4 SRPX TFPI2 TLR4 TUSC3

Set: BRD-K03816923_-666_MCF7_6.0_h_10.0_um
